# CPC006 PC3 6H-fk506-22.2

Organism: Homo sapiens
Source: Enrichr library LINCS L1000 Chem Pert
Set type: genes differentially expressed after treatment with a drug or compound
Resource: https://clue.io/

Up-regulated or higher (40):
- CLEC1B (C-type lectin domain family 1 member B)
- ERLIN1 (ER lipid raft associated 1)
- ASRGL1 (asparaginase and isoaspartyl peptidase 1)
- CDH3 (cadherin 3)
- PTK2B (protein tyrosine kinase 2 beta)
- GZMB (granzyme B)
- CAPN1 (calpain 1)
- ALDOA (aldolase, fructose-bisphosphate A)
- CDHR1 (cadherin related family member 1)
- MELK (maternal embryonic leucine zipper kinase)
- KCNMA1 (potassium calcium-activated channel subfamily M alpha 1)
- HSPH1 (heat shock protein family H (Hsp110) member 1)
- ANKRA2 (ankyrin repeat family A member 2)
- CCL25 (C-C motif chemokine ligand 25)
- FAM135A (family with sequence similarity 135 member A)
- HLA-DRA (major histocompatibility complex, class II, DR alpha)
- ANKRD36BP2 (ankyrin repeat domain 36B pseudogene 2)
- SLC27A3 (solute carrier family 27 member 3)
- ADH5 (alcohol dehydrogenase 5 (class III), chi polypeptide)
- WASHC3 (WASH complex subunit 3)
- AHNAK (AHNAK nucleoprotein)
- ELK4 (ETS transcription factor ELK4)
- ABCA1 (ATP binding cassette subfamily A member 1)
- ZNF329 (zinc finger protein 329)
- BAIAP2 (BAR/IMD domain containing adaptor protein 2)
- MACF1 (microtubule actin crosslinking factor 1)
- DSP (desmoplakin)
- ALDH9A1 (aldehyde dehydrogenase 9 family member A1)
- FBXO11 (F-box protein 11)
- C5 (complement C5)
- CLEC2B (C-type lectin domain family 2 member B)
- ACTB (actin beta)
- BCL6 (BCL6 transcription repressor)
- MNAT1 (MNAT1 component of CDK activating kinase)
- CEP97 (centrosomal protein 97)
- CA14 (carbonic anhydrase 14)
- CASP10 (caspase 10)
- ARFRP1 (ARF related protein 1)
- BNC2 (basonuclin zinc finger protein 2)
- ZNHIT3 (zinc finger HIT-type containing 3)

Down-regulated or lower (15):
- CYSLTR2 (cysteinyl leukotriene receptor 2)
- HAVCR1 (hepatitis A virus cellular receptor 1)
- ERG28 (ergosterol biosynthesis 28 homolog)
- DTNA (dystrobrevin alpha)
- RARB (retinoic acid receptor beta)
- NPBWR2 (neuropeptides B and W receptor 2)
- NPR2 (natriuretic peptide receptor 2)
- TBC1D1 (TBC1 domain family member 1)
- CACNA1I (calcium voltage-gated channel subunit alpha1 I)
- NPAS1 (neuronal PAS domain protein 1)
- GAPDH (glyceraldehyde-3-phosphate dehydrogenase)
- CD24 (CD24 molecule)
- NRCAM (neuronal cell adhesion molecule)
- IPO7 (importin 7)
- GGA2 (golgi associated, gamma adaptin ear containing, ARF binding protein 2)
